Set: Heterocronic Parabiosis Yg Manfhet GSE123117 4
Species: Mus musculus
Database: Enrichr library RNAseq Automatic GEO Signatures Mouse
Study: GSE123117
Set type: genes differentially expressed between conditions of a GEO RNA-seq study

Up-regulated or higher (250):
Slc27a5, Raet1d, Serpinb1a, Stard4, Igkv4-55, Znf41-ps, Prr5, Slc38a3, Nampt, Ces1g, Pabpc4, Per1, Nfx1, Zfp982, Aifm2, Galns, Tm6sf2, Dclre1a, Xrn2, Mgat4b, S1pr5, Pigr, Cyp2c69, Ar, Pip4p2,
Slc16a5, Shpk, AC149090.1, Cpeb1, Insr, Tollip, CAAA01147332.1, Mmp12, Timm17a, Snhg11, Albfm1, Usp2, Cyp4a10, Apoh, Zfand5, Pdk1, Phf14, Por, Enpp1, Ehbp1l1, Slc10a1, Arrdc4, Mpc1, Gm17971, A430005L14Rik,
Adcy6, Morc3, Grip2, Apol7b, Slc20a1, Tcn2, Cyp7a1, Pbx1, Raet1e, Tor1a, Ehhadh, Pax8, Anxa7, Elovl6, Cyp46a1, Srsf5, Tenm3, Atp6v0d2, Sult1a1, Rmnd5a, Prkab1, Pklr, Gstt2, Gmnn, Tbcel,
Kng1, Setd4, Bltp3b, Phka2, Tnfrsf19, Trim80, Ccdc171, Tmem97, Ankrd12, Aqp11, Ces1c, Man2a1, Naa50, Ugt1a5, Cyp2c40, Slc22a26, Slc2a5, Serpina6, Epha1, Gstt3, Gm44911, Prrg4, Dynlt3, Nr1d2, 2410002F23Rik,
Wee1, Slc16a7, Or2ag2b, Htatip2, Nav2, Smoc1, Ccne1, Ipo5, Hlf, Eepd1, Gas2l3, Mup18, Prss8, Dbp, Idh2, Fam91a1, Fgfrl1, Ugt1a1, Pcyt1a, Gm15982, Ppif, Cpq, Nqo1, Cyp2a5, Slc2a4,
Abcc2, Eif2a, Nmd3, Slc28a1, Steap2, Fam76b, Fmo4, Cyth1, Usp22, Cyp2c37, Ppp2r3a, Rorc, Ugt1a9, Cimip3, Cdv3, Bnip3, Cyp2g1, Pbrm1, Bche, Zfp992, Itpripl1, Unc5b, Slc2a2, Abhd2, Fbxo40,
Scamp1, Acot4, Gstt1, Lrp4, A930033H14Rik, Hcn3, Nipal1, Rag2, Slc5a6, Gm2619, Cdh19, Per3, Abcd2, Coq10b, Pcsk4, Cyp2c54, Slc35d1, Zbtb22, Anks4b, Ciart, Gm44245, Cdh18, Pcdh11x, Hhipl2, Agl,
Myo10, Hs6st1, Slc22a27, Cyp2c38, Shf, Ntrk1, Tmem53, Nucleolin, Xpot, Cpsf4, Mvp, Pld6, Angptl3, Npc1, Vwce, Nr2f2, Stbd1, Mfsd2a, Grid1, Gm13233, Tkt, Hoga1, Cyp2c68, Upp2, Amy1,
Hnrnpd, Gbe1, Cyp2c39, Samm50, Ric3, Fasn, Mbl2, Acot3, Rgs16, Prlr, Fam76a, Tbc1d24, Tbc1d4, Lmo7, Dmrta1, Zfp987, Efhd2, Acaca, Dhrs7l, Mia2, Cul4a, Minpp1, Gys2, Zkscan17, Neil2,
Trim24, As3mt, Nup50, Tef, Noct, Hdac11, Ntrk2, Osbpl3, Flvcr2, Ahr, Nebl, Hgfac, Fhip2a, Pnpla1, Mtrnr2l7, Tmem9, Rbm3, Fmo1, Slc2a9, Cd36, Zfp993, Rnf145, Or5m11b, Cry2, Osbp2

Down-regulated or lower (250):
Abcb10 Mup11 Cdk20 Hdhd5 Nlk Kcnk13 Rab11fip4 Stx4a Cyp4a12b Syt11 Abca2 Ccng2 Pea15a Bmal1 Fpr1 Snrpd3 Pnp Tspan33 Sphk2 Dynll1 Zmynd8 Arhgef19 Srms Grhpr Mfsd6
Fhip1a Hsd3b3 Hao1 Appl1 Cited2 Ahcyl2 Cdk2ap2 Selenbp2 Stx16 H2bc21 Acnat1 Hsd3b7 Shroom4 Mical2 Hsph1 Nhsl1 Gcgr Tmed9 Grb10 Pakap Ube2g2 Mup14 Slc35e1 Mturn Ppp2r1b
Prpf31 Morf4l2 Lrp2 Tspan7 Polr3k Nfil3 Col4a1 Mup9 Chka Klf7 Ripk3 Nol4l Dpp9 Ddhd1 Myh10 Caprin1 Hnrnpc Czib Flna Clpx Rab11fip3 Bok Ncbp2 Jpt1 Cgn
Bltp1 Irgq Abtb2 Coa3 Tmem109 Crot Cilk1 Kdm4a Uxs1 Adamts4 Tigit Rtp3 Gbf1 Cyp21a2-ps Gm28819 Tctn3 Icos Rapgef5 Keg1 Serpina3k Pnkd Siglec1 Ypel2 Slc16a6 Adcy4
Szt2 Zbtb5 Aplp1 Gimap4 Dab2 Mthfr Mup3 Mup15 Cd163 Agpat2 Ap2a2 Mal2 Flt1 Adck5 Hspa1a Cldn1 Ddc Mup21 Wbp1 Obp2a Nop16 Zfp217 Tecpr2 Pilra Gpr137 Borcs8
D930048N14Rik Cyp2d9 Ugt2b38 C9 Cmpk2 Rasal2 Ncoa5 Cd4 Zfp518a Sec61g Snx1 Desi2 Tymp Slc30a10 Gstp1 Elovl3 Slc25a33 Nudt7 Cad Lrfn3 Slc11a1 Hsp90aa1 Pxmp4 Crip2 Zfp366
Mpp7 Fgd5 Sema6d Serpina11 Tjp2 Serpina9 Cemip2 Pilrb1 Actb Mup-ps13 Mtmr4 Adgre4 Asap2 Fam222b Thpo Pde9a Lasp1 Bace2 Rfxank Phf8 Higd1a Nedd4l Armcx4 Trp53bp1 Sort1
Arhgap1 Plekhg1 Tcta Sco2 Ston2 Leo1 Fpgs Med24 Serpina4-ps1 Stra6l Eif4g3 Cdh1 Vcl Ppm1f Snap23 Ces4a Mup17 Arap3 Dtx4 Erc1 Stx7 Rogdi Adcy1 Sorbs2 Pdk4
Eps8l2 Clic4 Adgrf1 Mbl1 Srd5a1 Kctd10 Exog Insc Ttc41 Atf6b Hsd3b5 Insig2 Adh6-ps1 Tuft1 Blcap Pcolce2 Rnf144b Ndufb3 Slc60a2-ps2 C8a Kdm5c Abi3 Prpsap2 Pygb Col5a3
Ift122 Kifc3 Zbtb21 Nr0b2 Nelfa Clock Ubc Itga10 Ints3 Slc45a3 Meis2 Tlr4 Cd55 Dennd2b Ppp1r3b Mup7 Tubb2a Itsn1 Tmem33 Ablim3 Tnfaip2 C6 Palld Apobec1
